Set: Sodium Salicylate_LOX-IMVI
Species: Homo sapiens
Database: Harmonizome dataset Tahoe Therapeutics Tahoe 100M Perturbation Atlas
Description: Sodium Salicylate perturbation in LOX-IMVI cell line (Tahoe Therapeutics)
Set type: drug perturbation
Association: gene-drug perturbation associations by differential expression of gene following drug perturbation
Measurement: gene expression by RNA-seq

Increased expression (100):
DTNA, EEF2, P4HA1, NUP58, SLC2A3, ADAM9, SPAG9, KDM3A, PABPC1, EPB41L2, WDR45B, RNF145, ERO1A, RUNX1, UBR5, EGLN1, HOOK2, MCTP1, PSMD14, TSC22D2, CXCL8, KMT2E, ATP13A3, RLF, PSME4,
ARID2, RBPJ, WDR43, UBA6, MALT1, KDM2A, PPP1R15A, JUN, HELZ, BTAF1, PPFIA1, FLNA, QKI, HSP90AB1, CASC3, RNMT, RAB6A, RND3, BRD2, TXNRD1, NAMPT, TEAD1, SERPINE1, UGCG, NCKAP1,
HILPDA, GOLGA4, KTN1, MIMS1, PAWR, HIVEP2, MAP4K5, RAB8B, MARCHF6, HSP90B1, KMT2C, MED13, CHD1, POLR2A, ZFAND3, TFRC, GLS2, ESYT2, CHD7, FAM117B, USP3, CNOT2, VEZT, DENR, MYO1B,
ARHGAP21, PPP2R2A, TAC4, NEDD4, PDPK1, LRRC8C, SMAP1, CORO1C, MXI1, SRP54, WAC, USP37, PPP1R12A, ARID1A, KHDRBS3, SLMAP, CD109, PRKCI, DDIT4, NGLY1, BNIP3, CDC73, RYBP, POM121, ABL2

Decreased expression (100):
GAPDH, TMSB10, SLC8A1, AKAP12, VIM, EFNA5, GPC6, PRKG1, ASPH, RPL23, AHNAK, KCNMA1, TPT1, CDH13, NALF1, ADAMTS6, PDE4D, SAMD3, KIAA1549L, RPS6, PLEKHA5, PTCHD4, PHACTR1, NAV1, VCL,
MT2A, NTM, ACTG1, MBD5, ALCAM, SDCCAG8, IMMP2L, PTPRG, HMGA2, KIAA1217, RPL12, RPS19, RAD51B, RPL35A, PTMA, BRIP1, SMURF2, RPS12, PTPRD, ZNF804A, RPLP1, RPS3, LSAMP, RPL19, INTS6,
MMP12, LIMCH1, RPS21, RPS8, AEBP2, FOXP1, LPP, ADAM19, SRGAP1, RPS23, RPS24, FTL, RPL37A, HNRNPA2B1, RPLP2, RPS17, RPL31, RPL11, AGAP1, RPLP0, RPL26, RPL36, NABP1, RNF213, PITPNC1,
TM4SF1, RPL32, RPS27A, APBB2, RPL9, EXT1, FN1, TPI1, EGFR, SUPT3H, FNDC3B, KCNQ5, SASH1, PRELID2, SBF2, TRPS1, TRIO, PLCB1, RPL34, DIAPH3, RBMS3, TAS2R14, VEPH1, RPS13, MTHFD1L
